Gene list: AHSP
Species: Homo sapiens
Database: Harmonizome dataset CM4AI KOLF21J CRISPRi Gene Perturbation Atlas
Description: alpha hemoglobin stabilizing protein.  (NCBI Entrez Gene Database, 51327)
Set type: gene perturbation
Association: gene-gene perturbation associations by differential expression of gene A following perturbation of gene B
Measurement: gene expression by RNA-seq

Increased expression (240):
FAM153A, GPR52, ACTG2, SLC46A3, GFRA2, HES3, OSGIN1, TM4SF20, TBX15, TNFSF15, OR10A4, SLC25A41, VTN, SLC5A9, ZNF99, SLC22A10, KLHL34, AKAP6, NTRK1, TSSK4, XPNPEP2, FAM187B, SLFN11, DNM1, TXLNB,
GJB5, OLIG1, TAS2R13, SLC39A12, PTGS1, ASGR2, TMC3, SPX, ITIH4, PRDM1, SLC22A6, CYP4A22, PMCH, IL2RG, NCCRP1, TNFSF18, FCRL5, GPR26, GPR20, CA6, ARSF, PTGFR, NOTUM, UBA7, GLRA3,
SUSD5, IL23R, LOC114841035, GBP4, RAX2, HBG2, ALX4, PNLIPRP2, SPI1, HTRA4, ACTA2, KRT80, SPMIP11, FOXN4, DEPP1, JAML, ERLN, DUSP13B, C17orf114, MINDY4B, CIBAR2, EZHIP, MAJIN, DNAAF6, GARIN1A,
PCARE, SPATA46, TAF9B, ASB9, PLEKHD1, ADGRG1, OVOL3, S1PR5, SCRT1, ZIC4, NR1I3, CD79A, CLEC3A, PRB4, LIPJ, GJD4, CDK5R2, REP15, OR7D2, UBE2QL1, CNTN5, DYNAP, LTF, GDF7, GPR84,
VCX3A, C9, EXOC3L1, DNMT3B, DUSP26, C11orf16, DRD3, DRD5, C2CD4D, LYL1, BCO1, IL1B, RGCC, P2RX2, PCDHA13, PLET1, SLC6A17, SCML4, LRRC46, KCNK7, TCEA3, ERICH6, TTLL10, OR56A4, EDN1,
DNAH10, HSD17B13, DPRX, C20orf144, CFAP47, ESPNL, OTP, WNT2, EOMES, TTC29, C22orf31, TMEM255A, SLC18A1, GJC2, GALNTL5, GPR149, SLA, OR13G1, UTS2R, SLC17A8, AMN, PIP, OTOP3, SH2D1B, PFN4,
CLEC1A, CALY, RBBP8NL, EIF4E1B, SMIM22, CASS4, AOC1, RAB7B, SHISA3, GPRC5A, PLIN4, TGM1, C10orf90, TRPM2, TRPM8, ASAH2, PF4V1, AMER2, GALNT5, BTBD16, CD38, SGK2, MUC5AC, ASCL4, HSF5,
PRSS54, SLFN12L, NLRP6, PTGDR, OR13A1, CYP2C19, ZBTB3, TMEM213, ZNF319, LAMA4, CCDC163, OCM, DR1, ARHGEF18, PSPN, SALL1, AGPS, ZNF45, CYB5R1, GRIP1, PKD2L2, ZNF699, TUBA4A, RESF1, FTH1,
LYRM7, RPL38, SP8, BACH2, PDSS2, IKBKG, ARG1, ACTB, KLF13, NCSTN, LIMD2, LPAR1, SNRNP40, PARP4, NAA20, CXCR4, ALPK1, INKA1, TPGS2, SUMO4, C2, MOGAT3, PLEKHN1, PCDHGA8, MYRIP,
MRPL21, GPSM3, NCOR1, ANXA2, OXNAD1, RBBP7, RBBP4, TEX11, PHETA2, NAT10, ERBB4, TM9SF4, WDR35, ZNF226, MIS12

Decreased expression (119):
- MMRN2 (multimerin 2)
- GIP (gastric inhibitory polypeptide)
- ZMYND12 (zinc finger MYND-type containing 12)
- ZNF491 (zinc finger protein 491)
- GABRD (gamma-aminobutyric acid type A receptor subunit delta)
- SPOCK2 (SPARC (osteonectin), cwcv and kazal like domains proteoglycan 2)
- NR3C2 (nuclear receptor subfamily 3 group C member 2)
- MAP3K4-AS1 (MAP3K4 antisense RNA 1)
- C1QTNF1 (C1q and TNF related 1)
- MRPL41 (mitochondrial ribosomal protein L41)
- TNK1 (tyrosine kinase non receptor 1)
- CACNA1I (calcium voltage-gated channel subunit alpha1 I)
- IRX4 (iroquois homeobox 4)
- THSD1 (thrombospondin type 1 domain containing 1)
- SHBG (sex hormone binding globulin)
- DIO1 (iodothyronine deiodinase 1)
- FRMPD2 (FERM and PDZ domain containing 2)
- NOXRED1 (NADP dependent oxidoreductase domain containing 1)
- LRRC38 (leucine rich repeat containing 38)
- TRIM73 (tripartite motif containing 73)
- DOK7 (docking protein 7)
- CCDC74B (coiled-coil domain containing 74B)
- F11 (coagulation factor XI)
- GBA1 (glucosylceramidase beta 1)
- SPHKAP (SPHK1 interactor, AKAP domain containing)
- MOG (myelin oligodendrocyte glycoprotein)
- MYH7B (myosin heavy chain 7B)
- LAMB3 (laminin subunit beta 3)
- C10orf105 (chromosome 10 open reading frame 105)
- JHY (junctional cadherin complex regulator)
- RPS21-DT (RPS21 divergent transcript)
- SPACA9 (sperm acrosome associated 9)
- EPHA3 (EPH receptor A3)
- SPINK9 (serine peptidase inhibitor Kazal type 9)
- MYL11 (myosin light chain 11)
- HAO2 (hydroxyacid oxidase 2)
- CDK11A (cyclin dependent kinase 11A)
- GPRASP3 (G protein-coupled receptor associated sorting protein family member 3)
- GABRG3 (gamma-aminobutyric acid type A receptor subunit gamma3)
- CDK15 (cyclin dependent kinase 15)
- ZNF175 (zinc finger protein 175)
- FGD3 (FYVE, RhoGEF and PH domain containing 3)
- ACBD7 (acyl-CoA binding domain containing 7)
- EXOC5 (exocyst complex component 5)
- SERINC5 (serine incorporator 5)
- ZNF469 (zinc finger protein 469)
- WASHC4 (WASH complex subunit 4)
- TMEM143 (transmembrane protein 143)
- PSMB4 (proteasome 20S subunit beta 4)
- TSEN34 (tRNA splicing endonuclease subunit 34)
- DPEP3 (dipeptidase 3)
- HIBADH (3-hydroxyisobutyrate dehydrogenase)
- SCAND3 (SCAN domain containing 3)
- SLC36A4 (solute carrier family 36 member 4)
- CABP1 (calcium binding protein 1)
- GCNT2 (glucosaminyl (N-acetyl) transferase 2 (I blood group))
- USP24 (ubiquitin specific peptidase 24)
- OGDHL (oxoglutarate dehydrogenase L)
- DDB2 (damage specific DNA binding protein 2)
- JMJD4 (jumonji domain containing 4)
- PLCG1 (phospholipase C gamma 1)
- CD79B (CD79b molecule)
- DUSP2 (dual specificity phosphatase 2)
- PPP1R3E (protein phosphatase 1 regulatory subunit 3E)
- TNN (tenascin N)
- CYP2B6 (cytochrome P450 family 2 subfamily B member 6)
- BACH1 (BTB domain and CNC homolog 1)
- DHX32 (DEAH-box helicase 32 (putative))
- RNF146 (ring finger protein 146)
- DHODH (dihydroorotate dehydrogenase (quinone))
- ELOVL7 (ELOVL fatty acid elongase 7)
- PDZD8 (PDZ domain containing 8)
- NLK (nemo like kinase)
- TMEFF2 (transmembrane protein with EGF like and two follistatin like domains 2)
- CCL28 (C-C motif chemokine ligand 28)
- ZNF497 (zinc finger protein 497)
- SEC14L5 (SEC14 like lipid binding 5)
- ECI2 (enoyl-CoA delta isomerase 2)
- ILDR1 (immunoglobulin like domain containing receptor 1)
- TNFRSF10B (TNF receptor superfamily member 10b)
- KCTD6 (potassium channel tetramerization domain containing 6)
- ATP6V1D (ATPase H+ transporting V1 subunit D)
- RPS6KA1 (ribosomal protein S6 kinase A1)
- UBTD1 (ubiquitin domain containing 1)
- ARMCX5 (armadillo repeat containing X-linked 5)
- SPSB4 (splA/ryanodine receptor domain and SOCS box containing 4)
- B3GNT7 (UDP-GlcNAc:betaGal beta-1,3-N-acetylglucosaminyltransferase 7)
- CFAP91 (cilia and flagella associated protein 91)
- ZFP69B (ZFP69 zinc finger protein B)
- TEP1 (telomerase associated protein 1)
- ATRAID (all-trans retinoic acid induced differentiation factor)
- ADAMTS9 (ADAM metallopeptidase with thrombospondin type 1 motif 9)
- GLRB (glycine receptor beta)
- TRMT61A (tRNA methyltransferase 61A)
- SQLE (squalene epoxidase)
- DEDD (death effector domain containing)
- ORMDL1 (ORMDL sphingolipid biosynthesis regulator 1)
- LMAN1 (lectin, mannose binding 1)
- DRG2 (developmentally regulated GTP binding protein 2)
- PIP4P1 (phosphatidylinositol-4,5-bisphosphate 4-phosphatase 1)
- UQCRC2 (ubiquinol-cytochrome c reductase core protein 2)
- CPEB4 (cytoplasmic polyadenylation element binding protein 4)
- CARMIL3 (capping protein regulator and myosin 1 linker 3)
- MICALL2 (MICAL like 2)
- CFAP221 (cilia and flagella associated protein 221)
- ADORA1 (adenosine A1 receptor)
- UAP1L1 (UDP-N-acetylglucosamine pyrophosphorylase 1 like 1)
- ST6GAL2 (ST6 beta-galactoside alpha-2,6-sialyltransferase 2)
- CCDC124 (coiled-coil domain containing 124)
- ZDHHC9 (zDHHC palmitoyltransferase 9)
- LDAF1 (lipid droplet assembly factor 1)
- CIT (citron rho-interacting serine/threonine kinase)
- INSYN2B (inhibitory synaptic factor family member 2B)
- ZNF688 (zinc finger protein 688)
- MEX3B (mex-3 RNA binding family member B)
- GDAP2 (ganglioside induced differentiation associated protein 2)
- PTPRM (protein tyrosine phosphatase receptor type M)
- RPL37 (ribosomal protein L37)
- PMS1 (PMS1 homolog 1, mismatch repair system component)
